Gene list: Ospemifene
Species: Homo sapiens
Database: Harmonizome dataset DeepCoverMOA Drug Mechanisms of Action
Description: An organochlorine compound that is a selective estrogen receptor modulator; used for treatment of dyspareunia. (Chemical Entities of Biological Interest Ontology, CHEBI_73275)
Link: https://pubchem.ncbi.nlm.nih.gov/compound/3036505
Set type: drug perturbation
Association: gene-small molecule associations by differential expression of gene following small molecule perturbation
Measurement: protein expression by mass spectrometry

High expression (99):
ZSCAN32, B2M, ABHD2, XRCC2, SLF1, PER1, POMP, LAPTM4A, TOMM5, XTBD1, NOTCH3, CNEP1R1, GATD1, DDN, ZNF12, TMSB10, CCDC57, ADCY10, MCTP2, POLR2M, ZNF3, ADARB1, PIF1, PPP1R15A, UBR7,
TIMM8A, TTLL4, UNC5B, HSBP1, TNFRSF10D, TRIM15, MGLL, TEN1, JPT1, TIMM9, EGR1, ARL13B, NRP1, HMGCL, PTPN3, HBA1, PRKD3, EIF4EBP2, CUX2, TIMM8B, POLR2J, LYPLA2, ZNF503, S100A14, KMT2B,
RPS7, COX5A, FANCE, TPM4, FHIT, BANF1, COL14A1, ANK3, USP31, NPHP3, BAG3, GATA2, KSR2, GLI4, ATP5PF, CDCA3, ATP6V1F, RPL31, S100A6, PFDN6, CAPZB, LONP2, TULP4, GLRX, SPTBN4,
TMEM200A, GON7, TNFRSF12A, PFDN5, C1orf52, C2orf42, CALU, ARL14EPL, STMN2, LMNB2, FXN, CFL1, ZSCAN25, AKAP12, MZT2A, HOXA10, SYTL3, FAM171B, ARL4A, FN1, ZDHHC12, METTL6, NAT9, MED10

Low expression (99):
- SGSH (N-sulfoglucosamine sulfohydrolase)
- CLSTN3 (calsyntenin 3)
- FBXW7 (F-box and WD repeat domain containing 7)
- ENTREP3 (endosomal transmembrane epsin interactor 3)
- PLIN2 (perilipin 2)
- ERCC6L2 (ERCC excision repair 6 like 2)
- LUC7L2 (LUC7 like 2, pre-mRNA splicing factor)
- TMEM120A (transmembrane protein 120A)
- C2CD3 (C2 domain containing 3 centriole elongation regulator)
- ABTB2 (ankyrin repeat and BTB domain containing 2)
- ZSWIM9 (zinc finger SWIM-type containing 9)
- ZNF410 (zinc finger protein 410)
- SYT17 (synaptotagmin 17)
- SPATA7 (spermatogenesis associated 7)
- CCDC150 (coiled-coil domain containing 150)
- BCOR (BCL6 corepressor)
- SEMA3A (semaphorin 3A)
- SLC25A39 (solute carrier family 25 member 39)
- SLC30A3 (solute carrier family 30 member 3)
- PLK4 (polo like kinase 4)
- ZNF532 (zinc finger protein 532)
- SPATA31D1 (SPATA31 subfamily D member 1)
- METTL22 (methyltransferase 22, Kin17 lysine)
- TIMM29 (translocase of inner mitochondrial membrane 29)
- SLC16A10 (solute carrier family 16 member 10)
- SLC22A5 (solute carrier family 22 member 5)
- PRDM2 (PR/SET domain 2)
- ICOSLG (inducible T cell costimulator ligand)
- NIPSNAP3A (nipsnap homolog 3A)
- PXYLP1 (2-phosphoxylose phosphatase 1)
- HRH1 (histamine receptor H1)
- GORASP1 (golgi reassembly stacking protein 1)
- BCORL1 (BCL6 corepressor like 1)
- CCDC90B (coiled-coil domain containing 90B)
- FAT2 (FAT atypical cadherin 2)
- DONSON (DNA replication fork stabilization factor DONSON)
- DDT (D-dopachrome tautomerase)
- DNAL4 (dynein axonemal light chain 4)
- FAM241A (family with sequence similarity 241 member A)
- RARG (retinoic acid receptor gamma)
- USP22 (ubiquitin specific peptidase 22)
- SLC1A3 (solute carrier family 1 member 3)
- ANAPC11 (anaphase promoting complex subunit 11)
- MBNL2 (muscleblind like splicing regulator 2)
- STOML1 (stomatin like 1)
- ENTR1 (endosome associated trafficking regulator 1)
- COMMD5 (COMM domain containing 5)
- PIGH (phosphatidylinositol glycan anchor biosynthesis class H)
- BICRAL (BICRA like chromatin remodeling complex associated protein)
- FLNA (filamin A)
- HLA-F (major histocompatibility complex, class I, F)
- RNF4 (ring finger protein 4)
- ERVMER34-1 (endogenous retrovirus group MER34 member 1, envelope)
- AXIN2 (axin 2)
- ANKRD39 (ankyrin repeat domain 39)
- SLC38A12 (solute carrier family 38 member 12)
- MR1 (major histocompatibility complex, class I-related)
- TMEM63A (transmembrane protein 63A)
- SEMA4F (ssemaphorin 4F)
- XDH (xanthine dehydrogenase)
- S100A2 (S100 calcium binding protein A2)
- SMIM19 (small integral membrane protein 19)
- CEP104 (centrosomal protein 104)
- PNPLA2 (patatin like domain 2, triacylglycerol lipase)
- ST6GALNAC4 (ST6 N-acetylgalactosaminide alpha-2,6-sialyltransferase 4)
- NECTIN3 (nectin cell adhesion molecule 3)
- ITGB8 (integrin subunit beta 8)
- VWA5B2 (von Willebrand factor A domain containing 5B2)
- ATP8B1 (ATPase phospholipid transporting 8B1)
- ABCD1 (ATP binding cassette subfamily D member 1)
- COA5 (cytochrome c oxidase assembly factor 5)
- PIM1 (Pim-1 proto-oncogene, serine/threonine kinase)
- ALDOA (aldolase, fructose-bisphosphate A)
- ZNF276 (zinc finger protein 276)
- PALB2 (partner and localizer of BRCA2)
- YIF1A (Yip1 interacting factor homolog A, membrane trafficking protein)
- FBXO33 (F-box protein 33)
- SLC2A3 (solute carrier family 2 member 3)
- PIGX (phosphatidylinositol glycan anchor biosynthesis class X)
- ERBB3 (erb-b2 receptor tyrosine kinase 3)
- CES2 (carboxylesterase 2)
- RAB24 (RAB24, member RAS oncogene family)
- LINS1 (lines homolog 1)
- DMAC2L (distal membrane arm assembly component 2 like)
- FGFR1OP2 (FGFR1 oncogene partner 2)
- TFPI (tissue factor pathway inhibitor)
- PLOD2 (procollagen-lysine,2-oxoglutarate 5-dioxygenase 2)
- PCLO (piccolo presynaptic cytomatrix protein)
- ENOX1 (ecto-NOX disulfide-thiol exchanger 1)
- BCAM (basal cell adhesion molecule (Lutheran blood group))
- QTMAN (queuosine-tRNA mannosyltransferase)
- NUDT7 (nudix hydrolase 7)
- PAQR7 (progestin and adipoQ receptor family member 7)
- ELL3 (elongation factor for RNA polymerase II 3)
- TECPR1 (tectonin beta-propeller repeat containing 1)
- GRAMD4 (GRAM domain containing 4)
- COQ7 (coenzyme Q7, hydroxylase)
- CXXC5 (CXXC finger protein 5)
- ACSF2 (acyl-CoA synthetase family member 2)
